# CPC018 HT29 6H-pd 98059-10.0

Organism: Homo sapiens
Source: Enrichr library LINCS L1000 Chem Pert
Set type: genes differentially expressed after treatment with a drug or compound
Resource: https://clue.io/

Up-regulated or higher (52):
ACO2, ADA, ANK1, ANKRD2, ANXA2P1, ANXA2P2, APOA1, APOBEC3A, ASTE1, ATXN1, BAG3, BEX4, BIRC3, CASKIN2, CDC14A, CEBPB, CGA, CHD5, CHRD, CLEC4A, COL4A3, COPS8, CRKL, CYP1A2, CYTH2,
DCAF11, DDB2, DNAJC6, DPT, DUT, EBP, EIF3A, EP300, FBRS, GFPT1, IL12A, IL6ST, IQCH, ITSN1, L1CAM, LINC00574, NOP14-AS1, NPHP4, OXCT1, PIP4K2A, PNOC, PPFIBP2, PPP1R14B, PPP1R9A, PTGDR,
SKIC2, SOX11

Down-regulated or lower (72):
BBIP1 GGTLC2 ASIC2 TSPAN3 HLA-DRA TOMM70 DNAJB4 ATP2C1 JADE2 CDC42EP4 KCNMA1 NIPSNAP1 GTSE1 ANKRA2 CMKLR1 GPR137 HSF1 BTN2A2 CSRP2 NPC1 H2BC8 EPHA3 ASMTL TNIP1 SH3BP5
RAC2 FGF5 DDIT4 BLTP2 CEP290 SYK CDK16 HNRNPAB ATP2B3 CTTN NOS3 LINC01565 AKR1B1 JPT2 ALX3 EIF6 NPR1 CARMIL1 HDAC6 AURKA CLDN7 SMNDC1 BZW1 NPRL3 FAM149B1
FOXO1 DOC2B TCERG1 EDA GRM2 KLF3-AS1 CDC40 HS3ST1 MPZL1 BAHCC1 PHKG2 NPR2 EIF4E2 CHP2 BCLAF1 P4HTM FHL1 FAM153A AMDHD2 VCAN MRPL19 FOXA2
